Organism: Homo sapiens
Source: Harmonizome dataset Carcinogenome Chemical Perturbation Carcinogenicity Signatures
Set type: small molecule perturbation
Association: gene-small molecule perturbation associations by differential expression of gene following small molecule perturbation
Measurement: gene expression by L1000 assay

Increased expression (17):
MAMLD1, BLMH, UBQLN2, PPARG, SATB1, SNCA, EPN2, TREM1, KCNK1, KIF20A, CCNF, NMU, SOCS2, DDX42, CHN1, HLA-DRA, TCFL5

Decreased expression (18):
CDC20, GOLT1B, DNM1L, ZNF586, TRIB3, DNAJA3, CCNB2, RGS2, PTPRK, ELOVL1, VDAC1, SERPINE1, TIE1, RGS16, ICAM3, RPS6KA1, RPS5, NR2F6

Gene set: CRCGN014_HEPG2_24H:M06
carbon-tetrachloride 39.4 um perturbation at 24 h in HEPG2 (Carcinogenome)
